Organism: Homo sapiens
Source: Enrichr library Disease Perturbations from GEO
Set type: genes differentially expressed in disease samples or models against controls
Resource: http://www.ncbi.nlm.nih.gov/geo/

Up-regulated or higher (323):
ANXA8, CDR2, CISH, SMAD7, GMPR, RNASE3, ABLIM3, TMEM158, IER3, LOC100507039, IER2, AMIGO2, SYNM, SIGLEC16, CLDN5, LY6G5C, KLF10, OSM, NR4A2, RNF11, CEACAM8, JUNB, LOC100510495, TCN1, DEMA1,
CD3D, MMP8, ZNF542P, NCK2, FADS2, HCAR3, HJURP, PRKAR2B, THEMIS, TRABD2A, SRGN, MMD, BTG2, NKIRAS1, PPP2R2D, TTC9, F13A1, CCL3, KLF4, TOLLIP-DT, ANKRD55, H2AC8, ISCA1, CABP5, ABCC13,
HBQ1, DDIT4, MXI1, WASF3, SNCA, AHR, GYPC, MEIS1, MIR23AHG, CRISP3, RBM38, USP53, HBD, CELP, INPP4B, MLH3, DUSP1, LRG1, LEFTY1, ZFP37, DUSP2, RAD50, BPGM, TC2N, XK,
LINC01088, CA1, PRUNE2, NSG2, H2BC4, LOC100507642, CCNL1, MIR22HG, S100P, ANPEP, RTN1, ALAS2, MYOM2, AKAP19, USP9Y, RGS1, RGS18, JUN, MPO, HSPA1A, PF4V1, TMEM200B, BCL2A1, TTTY15, ITM2A,
ATF3, RGCC, CXCR4, EGR2, DCAF12, ASGR2, TMOD1, ITK, NPM3, CXCL2, LOC100288781, GYPA, LOC286087, RASGRP1, DEFA3, RASL11A, BNIP3L, LTF, TSPAN5, SIAH2, GLRX5, DEFA4, LINC00520, ELANE, SELENBP1,
PMAIP1, MAMLD1, SACS, YOD1, MBNL3, CENPK, BABAM2-AS1, SLC6A18, AQP10, ATL1, LINC00920, ORM1, KASH5, LOC100130938, TNFSF18, TNFAIP3, EPB42, FLJ46875, NFKBIA, AZU1, ANKRD20A5P, FNIP1, FHIT, KRT1, LCN2,
ZFP57, EXOC3-AS1, MEFV, KDM5D, RPL23AP7, C14ORF181, H2AC17, OLFM4, BEX1, ANK1, HERC2P9, SNORA72, CXCL5, ZDHHC11, GYPB, CHRNA7, CCR6, HBM, HIVEP2, LOC100505656, CXCL1, KLF1, EGR3, TNS1, CTNNAL1,
NEFL, TUBB1, PPP1R15A, HDGFL3, HEMGN, CEACAM6, IL1R2, RPS4Y1, SLC9A3-OT1, FCGR2C, FBLN7, PKIA, BEND2, TENT5C, NAMPT, RNF182, CCL20, H3C10, TSPAN33, UBB, EGR1, LYZ, TSPYL4, CXCL3, RPS23,
KIR3DS1, TPSB2, EIF1AY, KLF5, CCNYL2, ATP5F1E, NSG1, LOC439911, CTSG, ID1, GNAZ, ATP2B1-AS1, RPL10L, S1PR1, ANXA3, RHOBTB1, UTY, LRBA, TNF, GNG11, FOS, MAL, MS4A3, SLC14A1, LOC100505729,
PDZK1IP1, IL1B, SLC25A25, SLC6A8, KISS1R, PTX3, OPHN1, NELL2, GPR183, OSR2, TRIM58, MGAM, SIRAL2, ADIPOR1, LRRC10B, LOC388942, TRBV27, PRTN3, LOC100288009, GRB14, ZFP36, TMEM107, DDX3Y, ZC3H12A, VIM,
SHPRH, C19orf33, MT-CO3, GAGE8, DMTN, BORCS7, AHSP, G0S2, IL7, LOC100507307, GGTA1P, LOC100510224, PLEK2, DSC1, CD83, VMO1, SGK1, SLC25A37, SLC22A4, LSMEM2, PIK3R6, SLC25A39, STRADB, SERPINB9P1, LOC100289251,
PTGS2, TXLNGY, CYP4F3, CXCL8, CATIP-AS1, GPR171, ARL4A, PVALB, BEX3, LOC100286895, IER5, CAMP, CA2, ADM, CHI3L1, EEIG1, SLC4A1, FOSB, PYY2, MOP-1, LPIN2, CAHM, CD69, NRGN, SLC12A5,
CAVIN2, GAS8-AS1, TREM1, PNP, CCL4, COLCA1, MPP1, IL7R, LOC100506979, TRAT1, SLC38A2, LOC399900, C16orf54, OR2W3, LINC02915, ERAP2, LOC100505481, FECH, GPR146, SERPINB2, NFXL1, NFKBIZ, CAMK4

Down-regulated or lower (277):
KCNJ2, PAXIP1-AS2, SCGB1C1, NKTR, CNNM3, MS4A7, RUBCNL, TEFM, BCL11A, LOC100127972, FABP5, MAF, BLNK, LILRA5, GNGT2, TNIP3, TCL1A, KLF3-AS1, IFIT5, PPP4C, AMDHD1, ATG16L1, PLK2, TEKT4P2, DNAJC17,
MRC1, FCF1, OLR1, P2RX7, CFL2, IFI27, SYTL2, GTF2H2B, LOC100128868, FAM133B, HLA-DRB5, TNFRSF21, CYB5R2, CLEC2B, PNISR, EIF5A, IGKC, OAS1, CRIM1, TAF13, LOC100506661, LL0XNC01-116E7.2, ZNF350, SLC8A2, SLFN13,
VSTM1, RPS16P5, CD72, CYAT1, TOMM22, PLA1A, IGKV3D-15, GM2A, SCGB3A1, THUMPD3-AS1, CCDC146, XIST, IGHA2, MMP1, CD7, RIN2, STAG3L2, ZNF83, C9ORF38, RSAD2, ATP8B4, SIRPB2, LOC100190986, ATF6B, KLRC3,
LINC00996, IL10, SMG1P2, LOC100507328, RGPD2, LOC100505956, MALAT1, WDR11, NTNG2, B3GAT1, PRMT6, KCNE3, RBBP5, LDAF1, SETP4, FDXR, ABHD2, RENBP, MZB1, IFI6, SPATA20, ARSA, POLR2J3, IGHG4, SGPP2,
LOC100507281, ZNF669, RYR1, SMG1P5, HOXB2, PLEK, WDFY1, EXOSC6, NEK8, COPG1, LOC283588, KL, RRN3P2, KLRC1, STT3A, MORF4L2, PXN, SPI1, USP18, LOC729162, ZNF530, TOGARAM2, KANSL1, CTSL, TMEM176B,
GUSBP15, TCF4, ICAM4, RNF19B, ZNF302, SYK, ENC1, XAB2, TRAPPC10, LOC100506075, HOXA5, RIGI, LOC728613, NOC2L, ZNF331, GJB2, KMO, ATG16L2, CD38, TRA2A, EPHX1, HYMAI, TAPT1-AS1, RBM14-RBM4, LOC339803,
GPM6B, HLA-DRB4, FAR2P2, RAB5B, LOC100288294, ZNF415, EIF3C, AIM2, MAGED4B, GSTM1, EMC3-AS1, MAFIP, TMEM63C, DAPK1-IT1, LRRC37A2, OLIG1, PELI1, IFNG, TMEM255A, DMXL2, CCNT1, HIP1, CUX2, LAIR2, LOC100506312,
LOC652493, ZFAND6, LOC285812, HPGD, MIAT, IGK, HOTAIRM1, SCRN1, SPCS2, MDH1, RSRP1, LILRA2, SDHAP2, LOC729732, NBPF12, RHOU, YWHAE, CENPB, IGHG2, PRSS58, SPESP1, SERTAD3, NQO2, SSX7, TRMT13,
SERPINF1, LAMP5, RPL39L, LOC100131564, FOXRED1, POFUT4, TMEM176A, RNPC3, CCZ1B, TRBV25-1, FAM86B1, SH2D1B, KRABD4, CCDC50, SERPING1, TSLIG3A, BEGAIN, HLA-DQA1, TMTC1, WSB1, IFI35, EPS8, IRF9, SLFN5, INHBA,
LOC100133583, LOC100288656, LOC389834, TP53, C1orf54, ILF3-DT, DNAJC14, ZNF404, SMA4, NPTN-IT1, C8ORF60, PLAC8, IGKV4-1, IFI44L, ZNF57, HLA-DQB1, GPR18, CLUHP3, IL6, FAHD2CP, ZCCHC7, IGKV1OR2-108, JCHAIN, ODF2, VMP1,
IRF7, PKN1, TENT2, CHPT1, IGLV1-36, LOC200772, SNRNP40, HNRNPL, LILRA4, CES1, RAB8A, HES4, ISG15, IGHV4-31, SPIB, FCGBP, CLEC4C, NMUR1, ZNF304, IGLL3P, TNFRSF17, LGALS3BP, ALYREF, FTX, SUZ12P1,
TLR3, DUSP5

Set: Ischemic stroke UMLS CUI-C0948008 human GSE22255 sample 856
Study: GSE22255
